# ESRRA knockdown 96h HA1E

Organism: Homo sapiens
Source: Enrichr library L1000 Kinase and GPCR Perturbations
Set type: genes differentially expressed after knockdown, knockout, mutation or overexpression of the named gene
Resource: https://clue.io/

Up-regulated or higher (300):
DNAAF8, ACKR5, SCAND2P, IFNA16, ATXN3, ABCD2, PRKACA, HES2, NFRKB, SEC24B, TLL2, PSPN, ERP44, RPL13P5, PLCH2, NOP14-AS1, SMIM2, KCTD5, KLK15, ARIH1, FLJ20712, PPARG, ZNF460, OR7A10, PRDM8,
ZNF355P, KIAA1654, ATXN3L, RBMXL2, SLC5A4, ZNF79, CLDN14, RCVRN, DGKG, RFC1, PCDHA10, DUSP21, ST8SIA2, KHDC4, CYLC1, MED25, IDS, STRN, ASCL3, FBXO4, SMOX, BBS9, RNGTT, EEA1, NINJ1,
PGK2, RUNX1, CCT8L2, GRIN2C, NTN3, DTX3, LTC4S, DLX4, CARD10, TAS2R4, NEU2, FSTL4, ARL2BP, IRGC, PRDM10, MYO7B, SETX, TLE6, CEP112, NPVF, ANKRD36BP2, NELFA, MYH15, PI4KB, SYT5,
RFX7, AKAP17A, AP4E1, VAV3, TRPM1, KIF26B, RND3, GPR157, OR3A1, MAPK11, ART4, OR7A17, GSC2, PCSK5, LAMTOR2, CNKSR2, HCG4B, ZKSCAN5, ZNF235, IGSF9B, IFNA2, SPACA9, MEOX2, GLE1, CCAR2,
CDH20, GPR50, RGS6, CRYBA4, IP6K1, PLD2, TAF7L, KPNA5, ADRA1A, DOCK6, SPATA31F2P, DNAH2, STMN3, RNASEL, LOC646934, LINC01711, PAX3, SLC26A1, PIWIL1, MBL1P, SEMA4F, ZC3H7B, USP6NL, IST1, DRD3,
CNTNAP3B, MRM3, SMAD5-AS1, TSC22D3, SPAG9, WDR91, HERC1, GOLGA6A, KCNQ4, ZNF391, RFPL3S, ACSL6, PIK3R4, IPO8, RTEL1, RGS12, ZSCAN5A, LINC02249, ADCY10, TNFRSF4, GPR153, RPS6KB1, SLC12A4, GFRA4, PTGS2,
REG1CP, RFX1, ANO1, ABCA1, TEX13A, CDKN2D, IL12A, C2orf42, PRDM11, SHH, BBC3, CNOT4, MCF2, FLJ11292, IFNA8, APAF1, EHMT1, TACC1, APC2, MAST2, ZNF205-AS1, PTPRU, CCDC144A, MROH9, PRPF31,
ZNF384, EVC, H4C7, HIPK3, HS3ST3B1, USP29, CCN1, ADORA1, EPHA5, OMP, FSCN2, DELEC1, WNT11, DMRT1, GRIA1, GRIN2B, GPR176, NPY5R, EGFR, SP4, RPS2P45, ATF7IP2, RNF185, GPR135, CHRNA4,
KRT19P2, CHAT, F2RL3, TTF1, AKIRIN2-AS1, PACC1, HRK, PDPR, HHLA1, LCAT, ZNF8, RADX, ULBP1, SIGLEC8, LOC57399, AKAP6, TEX12, UNC93A, GPR37L1, BTN2A3P, MOGAT2, SLC16A8, CMKLR1, SNED1, WIF1,
GABPB1, ADAMTS7, CCDC33, TUSC2, MYCT1, MAS1, FRMD4A, RBPJL, NAG18, QSER1, TIAM2, SLC6A2, TRMT44, GEMIN4, PDCL, YY2, PCDHB8, RASAL2, DOC2B, BTG4, INTS3, RRN3P1, ACOT11, PROS1, KNL1,
CAPN5, GTF3C1, CCDC82, GRM5, PAPOLB, SCAI, FCGR1A, KRT84, CCL25, SEMA7A, OR10C1, CHST10, PRUNE1, MMP17, MDM2, ABHD8, PTPN12, BTRC, ZKSCAN4, RPA4, DMC1, GLRA1, KRT36, CCDC40, APOE,
MTNAP1, HAND2, PCDHGA11, RPUSD2, CPLANE2, KEAP1, P2RX2, PGP, CCDC7, ADCYAP1R1, TECTA, ZNF771, DRD5, AGAP2, GRM7, ZNF507, GRIA3, LAMA2, PDGFB, LOC220077, IL21, P2RX3, OR3A2, UBE2I, KDM4D

Down-regulated or lower (300):
AANAT, ACKR2, ACR, ACTN3, ACTR3B, ACVR1B, ADAM20, ADAM5, ADGRE3, AFG3L2, AGFG2, AIMP1, AIMP2, ALDOA, ANAPC13, ANKMY1, ANKRD1, ANKRD2, ANKRD34C, ANXA2P1, ANXA7, APBB1, ARHGAP33, ARMCX4, ART1,
ATAD3A, ATOSB, ATP2B3, ATP6V0A4, ATP8A2, ATXN8OS, AUNIP, AURKA, AZGP1P1, BFSP2, BRD7, BRS3, C1orf159, C22orf46P, C2CD2L, C3orf18, CACTIN, CAMKMT, CCKAR, CDADC1, CDC25C, CDHR5, CDKN2A-AS1, CEACAM21, CEACAM3,
CEACAM4, CEMP1, CEP192, CEP250, CEP41, CFAP74, CHRD, CLASP2, CLCC1, CLDN9, CLOCK, CLTA, COL4A4, CPNE6, CRHR1, CRYGC, DDAH1, DGCR2, DHRS12, DIO3, DLGAP2, DLK2, DNAJB12, DNAJC9, DOK3,
DRD4, DRICH1, DSCC1, DTNB, DUSP26, EBNA1BP2, EEF1A1, EIF2B3, ELL, EMX1, ERBB3, ETV7, EXOSC7, FAM153A, FAM3A, FAM76A, FASLG, FCAR, FFAR3, FGF16, FLJ21369, FOXH1, FOXL1, FRMD1, GABRQ,
GABRR2, GCNT4, GFRA3, GJA8, GNG13, GNL3LP1, GOLGA5, GOSR2, GPR45, GRIP2, GRK6, GRM1, GRM2, GRM4, GTPBP1, H2AC15, H3C3, HARS1, HDAC6, HERC3, HMG20B, HNRNPUL2, HOXC11, HOXC13, HPRT1,
HR, HTR1A, HTR1D, HTR3B, HTR4, IBA57, IFNW1, IKZF4, IL17RC, IL5RA, INSRR, KATNA1, KCNH6, KDM4C, KIF20A, KIF2C, KLF15, KLHL22, KMT2D, KRT12, KRT32, KRT38, KRTAP5-9, KYAT3, LARP4B,
LILRA1, LIMS3, LOC100288594, LOC100507619, LRAT, LRCH4, LRIT1, LTN1, MAP3K13, MAP3K6, MARK2, MC3R, MECP2, METTL4, MFAP3L, MFSD12, MGAT5, MKRN3, MLH1, MMP25, MTF1, MYL3, MYOZ1, NAA11, NDC80,
NF1, NHLH1, NKX6-1, NOL10, NPY4R, NR4A1, NRBP1, NSUN7, NT5M, NUP133, NXPH4, OAZ3, ODAD2, OR1D2, OR1F1, OR2H1, OR7E156P, OTOF, OTUD7B, PADI4, PARD6B, PAX1, PBOV1, PCDHA9, PCDHGA9,
PCMT1, PDCD2, PDE1B, PDE6A, PDHB, PEX26, PEX7, PGRMC2, PI15, PITX3, PLA2G3, PMCHL1, PNPLA2, POLDIP3, POTEKP, PPIA, PPIL2, PPP3CB, PSMA2, PSMD1, PSMD9, PTPRJ, PVR, QPCTL, RAD51,
RAN, RARG, RDH8, REEP5, RIMS1, RNF121, RORC, RPH3A, RPL23A, RPL27, RPL32, RPL41, RPL7, RPL7A, RPL9, RPS10, RPS12, RPS14, RPS18, RPS23, RPS24, RPS29, RPS3A, RPS6, RRP8,
RSPH6A, RSU1, RUNX2, SCAMP3, SCN5A, SHBG, SLC14A2, SLC22A13, SLC4A1AP, SLC5A5, SLC66A1, SLC66A3, SLC6A5, SLC8A1, SLC9A3, SLCO5A1, SMAD9, SPTLC2, SRF, STUB1, SUPT20H, TBKBP1, TCP11L1, TEF, THNSL2,
TMA16, TNK1, TNK2, TPI1, TPT1, TRDN, TRIM3, TRMT61A, TRPC4, TUB, TXNDC9, UFSP2, URB1, USP22, VAPB, VWA7, WDR55, XRCC4, XYLB, ZDHHC6, ZNF221, ZNF234, ZNF276, ZNF639, ZNF764
